CPC013 MCF7 6H-c3393m50-10.0
Homo sapiens, Enrichr library LINCS L1000 Chem Pert

Set type: genes differentially expressed after treatment with a drug or compound
Resource: https://clue.io/

Up-regulated or higher (112):
- AAK1 (AP2 associated kinase 1)
- ACAA2 (acetyl-CoA acyltransferase 2)
- ACTG1 (actin gamma 1)
- ADAM17 (ADAM metallopeptidase domain 17)
- ADCY9 (adenylate cyclase 9)
- AGER (advanced glycosylation end-product specific receptor)
- AGRN (agrin)
- AHCYL2 (adenosylhomocysteinase like 2)
- AK2 (adenylate kinase 2)
- ASCC1 (activating signal cointegrator 1 complex subunit 1)
- ATN1 (atrophin 1)
- ATP6V0A1 (ATPase H+ transporting V0 subunit a1)
- ATXN10 (ataxin 10)
- AURKA (aurora kinase A)
- B4GALT7 (beta-1,4-galactosyltransferase 7)
- BCKDHB (branched chain keto acid dehydrogenase E1 subunit beta)
- C14orf93 (chromosome 14 open reading frame 93)
- C2CD3 (C2 domain containing 3 centriole elongation regulator)
- CAPN10 (calpain 10)
- CCDC7 (coiled-coil domain containing 7)
- CCL18 (C-C motif chemokine ligand 18)
- CD53 (CD53 molecule)
- CD55 (CD55 molecule (Cromer blood group))
- CENPS (centromere protein S)
- CLCC1 (chloride channel CLIC like 1)
- CLN5 (CLN5 lysosomal BMP synthase)
- CLOCK (clock circadian regulator)
- CMTM6 (CKLF like MARVEL transmembrane domain containing 6)
- CNOT1 (CCR4-NOT transcription complex subunit 1)
- CNOT7 (CCR4-NOT transcription complex subunit 7)
- COLGALT2 (collagen beta(1-O)galactosyltransferase 2)
- COPZ1 (coat protein complex I subunit zeta 1)
- CPNE6 (copine 6)
- CPSF7 (cleavage and polyadenylation specific factor 7)
- CREM (cAMP responsive element modulator)
- CYBB (cytochrome b-245 beta chain)
- CYP1A2 (cytochrome P450 family 1 subfamily A member 2)
- DICER1 (dicer 1, ribonuclease III)
- DOCK9 (dedicator of cytokinesis 9)
- DTX2 (deltex E3 ubiquitin ligase 2)
- EDNRB (endothelin receptor type B)
- EIF2B3 (eukaryotic translation initiation factor 2B subunit gamma)
- EPS8L2 (EPS8 signaling adaptor L2)
- ERAL1 (Era like 12S mitochondrial rRNA chaperone 1)
- ERG (ETS transcription factor ERG)
- ETAA1 (ETAA1 activator of ATR kinase)
- F3 (coagulation factor III, tissue factor)
- FAM234B (family with sequence similarity 234 member B)
- GPR85 (G protein-coupled receptor 85)
- HNRNPA3 (heterogeneous nuclear ribonucleoprotein A3)
- HSPG2 (heparan sulfate proteoglycan 2)
- HTT (huntingtin)
- HUNK (hormonally up-regulated Neu-associated kinase)
- HUS1 (HUS1 checkpoint clamp component)
- ID3 (inhibitor of DNA binding 3)
- ID4 (inhibitor of DNA binding 4)
- IDS (iduronate 2-sulfatase)
- IER3IP1 (immediate early response 3 interacting protein 1)
- IFNA14 (interferon alpha 14)
- IFNA16 (interferon alpha 16)
- IFNW1 (interferon omega 1)
- IGF1R (insulin like growth factor 1 receptor)
- IGF2R (insulin like growth factor 2 receptor)
- IGFALS (insulin like growth factor binding protein acid labile subunit)
- IGKC (immunoglobulin kappa constant)
- IL16 (interleukin 16)
- IL22RA1 (interleukin 22 receptor subunit alpha 1)
- IQCC (IQ motif containing C)
- ITCH (itchy E3 ubiquitin protein ligase)
- ITGB3 (integrin subunit beta 3)
- JUN (Jun proto-oncogene, AP-1 transcription factor subunit)
- KARS1 (lysyl-tRNA synthetase 1)
- KCNQ2 (potassium voltage-gated channel subfamily Q member 2)
- KDM4A (lysine demethylase 4A)
- KIF22 (kinesin family member 22)
- KIR3DL1 (killer cell immunoglobulin like receptor, three Ig domains and long cytoplasmic tail 1)
- KLHL22 (kelch like family member 22)
- LARP1 (La ribonucleoprotein 1, translational regulator)
- LOX (lysyl oxidase)
- MAPKBP1 (mitogen-activated protein kinase binding protein 1)
- MIS18A (MIS18 kinetochore protein A)
- MLNR (motilin receptor)
- MPP3 (MAGUK p55 scaffold protein 3)
- MTCL1 (microtubule crosslinking factor 1)
- NABP1 (nucleic acid binding protein 1)
- NR2E3 (nuclear receptor subfamily 2 group E member 3)
- NR3C1 (nuclear receptor subfamily 3 group C member 1)
- NR3C2 (nuclear receptor subfamily 3 group C member 2)
- NR4A3 (nuclear receptor subfamily 4 group A member 3)
- NRXN2 (neurexin 2)
- OLFML2B (olfactomedin like 2B)
- P2RY2 (purinergic receptor P2Y2)
- PNLIPRP2 (pancreatic lipase related protein 2 (gene/pseudogene))
- PPID (peptidylprolyl isomerase D)
- PPP2R5D (protein phosphatase 2 regulatory subunit B'delta)
- PROM1 (prominin 1)
- PRR16 (proline rich 16)
- PTMA (prothymosin alpha)
- PTPN13 (protein tyrosine phosphatase non-receptor type 13)
- PVR (PVR cell adhesion molecule)
- RADX (RPA1 related single stranded DNA binding protein, X-linked)
- RENBP (renin binding protein)
- RGS9 (regulator of G protein signaling 9)
- SEC63 (SEC63 protein translocation regulator)
- SMNDC1 (survival motor neuron domain containing 1)
- SYNRG (synergin gamma)
- TBC1D1 (TBC1 domain family member 1)
- TMEM161A (transmembrane protein 161A)
- TMEM38B (transmembrane protein 38B)
- WSB1 (WD repeat and SOCS box containing 1)
- ZBTB24 (zinc finger and BTB domain containing 24)
- ZFAND5 (zinc finger AN1-type containing 5)

Down-regulated or lower (223):
FUT3, SFN, GNPDA1, RAB3GAP1, ASB1, EEF1E1, ZSCAN12, GPHN, SLC35A1, PSMD2, CHI3L1, AQP3, BACH1, FOXC2, HOPX, CAMK1G, CEP112, SORBS3, CREBBP, ANKRD36BP2, STAT5B, MYL9, HR, ADORA1, XPNPEP1,
FUBP3, AMBN, BSPRY, FGF6, MYRF, CYP4A11, DPEP1, REG1CP, BIN3-IT1, GNAL, CYRIA, DAP, SLC25A14, ACAT1, PLCB3, SESN1, SLC19A4P, RPN1, ABLIM1, ICAM3, CTSD, EDNRB, FOXF1, ZNF586, BTG3,
HLA-B, CHTOP, GABRA4, HSPH1, ACVRL1, AICDA, STAT3, ABCC2, ANXA5, RALA, CCR2, PCM1, GOSR1, TP53BP1, H2AC8, ARHGAP44, HSPA13, CYLD, KIF14, HEG1, ATP2C1, CDKN1C, PLAAT1, KXD1, DNALI1,
METRN, EDA, DCLK2, XPO7, CD2BP2, IGHM, PPIL2, COPS7A, DNAAF2, DNAJA3, ZNF783, CAT, EGFR, CTRL, GNAS, ZNHIT2, DDX23, AOAH, CENPF, CPSF1, B4GALT1, C3, TSR3, RAC2, DDB2,
HROB, OXCT1, GARRE1, MOK, ASMTL-AS1, DMAC2L, MAP2K5, RAD9A, DICER1, CDH1, MATR3, TRAK2, CYP27B1, EXO5, DUS1L, HIKESHI, ARHGAP32, HIF1AN, DAXX, HFE, ESRRA, HOXD10, CASP10, ADAM22, ANGPTL2,
JMJD6, GNAI3, KHDC4, EED, IPO13, ATPAF2, ESR1, BNIP3L, NOP16, FDFT1, ANKRD10, DIAPH3, BASP1, CALM1, GOSR2, AKT3, JADE2, HTATSF1, MNAT1, ISOC1, DHX34, DUS2, ACRV1, NUP93, BRD4,
APBB2, CREBZF, GUCA2B, ACAA1, CNIH1, GNS, RFC2, PSPH, BMP7, DEPDC5, TMCO1, SKIC2, FGF5, FLOT1, DSC3, BBS9, B3GNT1, DNAL4, ADAM11, KLHL21, CASP3, SLC52A1, FCGBP, LPGAT1, FTCD,
AVPR1A, APLP2, FBXW12, DLEU1, AQP4, CCNT2, DDX4, GK, RHOV, HAND2, GRAMD1C, TMEM97, ADAMTS8, ARNT, SPAG7, NOSIP, HDGFL3, CEP131, NUSAP1, AGRP, FCER1G, FKBP4, ELK4, HTR3B, NNT,
HAMP, DPP6, ARG2, GADD45A, KLF9, FBXL12, SCP2, NRG1, DUSP1, GPR37, CCN2, AGK, LIPA, RXYLT1, GJB1, HCN2, CALU, BAD, EVL, CCNA1, PUM2, ANKRD27, CYP20A1
